CPC006 SW620 6H-parthenolide-20.0
Homo sapiens, Enrichr library LINCS L1000 Chem Pert

Set type: genes differentially expressed after treatment with a drug or compound
Resource: https://clue.io/

Up-regulated or higher (129):
- BFSP2 (beaded filament structural protein 2)
- ATP1A1 (ATPase Na+/K+ transporting subunit alpha 1)
- ZNF586 (zinc finger protein 586)
- SLC27A3 (solute carrier family 27 member 3)
- ACTG1 (actin gamma 1)
- ZNRF4 (zinc and ring finger 4)
- EPOR (erythropoietin receptor)
- BBX (BBX high mobility group box domain containing)
- KLHL21 (kelch like family member 21)
- CHD8 (chromodomain helicase DNA binding protein 8)
- SMNDC1 (survival motor neuron domain containing 1)
- P4HA2 (prolyl 4-hydroxylase subunit alpha 2)
- APOE (apolipoprotein E)
- KIAA0319 (KIAA0319)
- RRN3P1 (RRN3 pseudogene 1)
- LAP3 (leucine aminopeptidase 3)
- ICOS (inducible T cell costimulator)
- COQ8A (coenzyme Q8A)
- PDIA3 (protein disulfide isomerase family A member 3)
- HNF4G (hepatocyte nuclear factor 4 gamma)
- C5 (complement C5)
- APPBP2 (amyloid beta precursor protein binding protein 2)
- HSP90B1 (heat shock protein 90 beta family member 1)
- IGSF9B (immunoglobulin superfamily member 9B)
- CYLD (CYLD lysine 63 deubiquitinase)
- ZNHIT2 (zinc finger HIT-type containing 2)
- C11orf71 (chromosome 11 open reading frame 71)
- CNNM3 (cyclin and CBS domain divalent metal cation transport mediator 3)
- MAIP1 (matrix AAA peptidase interacting protein 1)
- MPIG6B (megakaryocyte and platelet inhibitory receptor G6b)
- AKAP8L (A-kinase anchoring protein 8 like)
- PRKAR1B (protein kinase cAMP-dependent type I regulatory subunit beta)
- ESRRA (estrogen related receptor alpha)
- CERS4 (ceramide synthase 4)
- BIN1 (bridging integrator 1)
- CDKN1C (cyclin dependent kinase inhibitor 1C)
- PRDX1 (peroxiredoxin 1)
- ZNF783 (zinc finger protein 783)
- FAM149B1 (family with sequence similarity 149 member B1)
- HBB (hemoglobin subunit beta)
- UBE2C (ubiquitin conjugating enzyme E2 C)
- FAM107A (family with sequence similarity 107 member A)
- VWA7 (von Willebrand factor A domain containing 7)
- CA12 (carbonic anhydrase 12)
- CCL25 (C-C motif chemokine ligand 25)
- PTPN21 (protein tyrosine phosphatase non-receptor type 21)
- CD44 (CD44 molecule (IN blood group))
- ZPBP (zona pellucida binding protein)
- PAGR1 (PAXIP1 associated glutamate rich protein 1)
- AP2S1 (adaptor related protein complex 2 subunit sigma 1)
- DNAH9 (dynein axonemal heavy chain 9)
- ANKRA2 (ankyrin repeat family A member 2)
- MAP4K5 (mitogen-activated protein kinase kinase kinase kinase 5)
- AKAP9 (A-kinase anchoring protein 9)
- CYTH1 (cytohesin 1)
- PLSCR3 (phospholipid scramblase 3)
- ZSCAN16 (zinc finger and SCAN domain containing 16)
- ZNF93 (zinc finger protein 93)
- ARL6IP1 (ARL6 interacting reticulophagy regulator 1)
- DKK3 (dickkopf Wnt signaling pathway inhibitor 3)
- TAF4 (TATA-box binding protein associated factor 4)
- CENPC (centromere protein C)
- HLTF (helicase like transcription factor)
- RAD50 (RAD50 double strand break repair protein)
- MAGOHB (mago homolog B, exon junction complex subunit)
- PTK2B (protein tyrosine kinase 2 beta)
- CDH3 (cadherin 3)
- MAP7 (microtubule associated protein 7)
- SH3BP5 (SH3 domain binding protein 5)
- ADH5 (alcohol dehydrogenase 5 (class III), chi polypeptide)
- BRWD1 (bromodomain and WD repeat domain containing 1)
- SYNGR3 (synaptogyrin 3)
- DICER1 (dicer 1, ribonuclease III)
- DCHS2 (dachsous cadherin-related 2)
- MELK (maternal embryonic leucine zipper kinase)
- ASMTL (acetylserotonin O-methyltransferase like)
- SMYD3 (SET and MYND domain containing 3)
- FGF5 (fibroblast growth factor 5)
- PNOC (prepronociceptin)
- ESR1 (estrogen receptor 1)
- HEBP1 (heme binding protein 1)
- TAF1A (TATA-box binding protein associated factor, RNA polymerase I subunit A)
- PSMA2 (proteasome 20S subunit alpha 2)
- C1QB (complement C1q B chain)
- GLRA3 (glycine receptor alpha 3)
- ABCB6 (ATP binding cassette subfamily B member 6 (LAN blood group))
- CDC40 (cell division cycle 40)
- FNBP1 (formin binding protein 1)
- ZSCAN12 (zinc finger and SCAN domain containing 12)
- GYG2 (glycogenin 2)
- UBE2L6 (ubiquitin conjugating enzyme E2 L6)
- CCND2 (cyclin D2)
- FAM50A (family with sequence similarity 50 member A)
- ELAC2 (elaC ribonuclease Z 2)
- TLCD3A (TLC domain containing 3A)
- JPT2 (Jupiter microtubule associated homolog 2)
- ACO2 (aconitase 2)
- AASS (aminoadipate-semialdehyde synthase)
- ATP2B3 (ATPase plasma membrane Ca2+ transporting 3)
- PTMA (prothymosin alpha)
- CARMIL1 (capping protein regulator and myosin 1 linker 1)
- CCR3 (C-C motif chemokine receptor 3)
- CD8B (CD8 subunit beta)
- CCDC59 (coiled-coil domain containing 59)
- ASRGL1 (asparaginase and isoaspartyl peptidase 1)
- ZRSR2 (zinc finger CCCH-type, RNA binding motif and serine/arginine rich 2)
- ZBTB3 (zinc finger and BTB domain containing 3)
- SYK (spleen associated tyrosine kinase)
- HLF (HLF transcription factor, PAR bZIP family member)
- CCR9 (C-C motif chemokine receptor 9)
- AURKA (aurora kinase A)
- ZZEF1 (zinc finger ZZ-type and EF-hand domain containing 1)
- EZH2 (enhancer of zeste 2 polycomb repressive complex 2 subunit)
- CASP6 (caspase 6)
- UTP14A (UTP14A small subunit processome component)
- PRCP (prolylcarboxypeptidase)
- ZNF83 (zinc finger protein 83)
- BCL2L14 (BCL2 like 14)
- EI24 (EI24 autophagy associated transmembrane protein)
- C1QA (complement C1q A chain)
- COPS8 (COP9 signalosome subunit 8)
- ZNHIT3 (zinc finger HIT-type containing 3)
- ODR4 (odr-4 GPCR localization factor homolog)
- CDV3 (CDV3 homolog)
- TCERG1 (transcription elongation regulator 1)
- CLU (clusterin)
- PHGDH (phosphoglycerate dehydrogenase)
- SPIDR (scaffold protein involved in DNA repair)
- BIN2 (bridging integrator 2)

Down-regulated or lower (84):
ABCG1, ABHD6, ADAM28, ADGRE5, ADK, AFF1, AKTIP, ALDH3B1, ANAPC5, APMAP, APOA1, ARAP2, ASB8, AZGP1, BBIP1, BHLHE40, BPIFA1, CAPG, CARD10, CCDC33, CCDC40, CCHCR1, CCL22, CCL5, CD81,
CDC14B, CDKN1C, CHD3, CHN2, CLN5, COCH, COPB2, CYP2A7P1, DAXX, DCAF8, DCP1A, DSP, ELK1, ELK4, ENDOU, ENPP1, ERG28, FAM234B, FCER2, FEV, GABRA6, GRK3, GZMK, HCN2, HFE,
HGF, HLA-DRA, HOXB8, IDUA, IGFBP1, IL16, INPP5B, IRF5, ITGA2B, JMJD6, KAZALD1, KIAA0509, KIF3B, KLK13, LOC644450, NALF2, NOSIP, NTRK2, PLD1, PLEKHH3, PLPP1, PPP1R17, PROM1, RALBP1, SESN1,
SKP1, SPAG7, STAT5B, STK25, TIMM22, TMEM230, TMEM97, WDR26, YRDC
